# SD-208

Organism: Homo sapiens
Source: Enrichr library LINCS L1000 Chem Pert Consensus Sigs
Set type: genes differentially expressed after treatment with a drug or compound
Resource: https://maayanlab.cloud/sigcom-lincs/#/Download

Up-regulated or higher (245):
TUBG1, GNAL, IMPA2, PCCB, TUBB2B, AQP1, GBA3, SLC22A5, SRM, FBL, PLA2G2A, HOXC10, NXT1, ZNF432, DNAJB1, SLC4A4, EMX2, SACS, PMAIP1, NIP7, ACKR3, CENPX, HEATR1, ZNF239, DBN1,
CFD, KANK1, BRD4, CPQ, VSIG4, SIK1, MZT2A, PBK, GLUD1, PRKDC, LMO3, CLIC2, HPSE, AKR1B10, CIAPIN1, MT1M, SNRPA1, ALDH1A1, SF3B5, MN1, PCNA, ABCD3, APRT, FGFR3, CD300A,
CD34, LRPPRC, RABGGTB, PDSS1, GNPDA1, ZNF512B, HELLS, PTPRN2, HSPE1, CASP10, PCP4, HDAC4, DPAGT1, IRAK1, DCXR, SALL2, ALDH1L1, USP24, ABCB1, ANPEP, LYZ, MTHFD1, RNF138, NOC4L, SPON1,
CELF2, MRPL9, SERPINB3, AQP8, ARL5A, PER1, EIF1AY, HSPA1A, ADGRG6, RBP1, AGT, PTGS2, MUC4, TRMT61B, GRWD1, VCAM1, ESR1, GPX7, LMAN1, CNOT7, FGB, TIMM17B, VWF, CD14, ZNF226,
MLF1, CBS, MRPS2, CLEC3B, NUTF2, NME4, WT1, EAF2, MRPS30, IFITM2, TMEM14B, AGPAT5, CD93, EPHX2, MRPL3, S100A9, ABAT, IFITM3, CXCL12, ACAT1, MBOAT7, GIMAP6, PXMP2, OLFM1, KAZN,
LYVE1, CRABP2, TXNDC9, DDX18, SLC16A1, LETM1, SLC19A1, REV3L, CD163, CASP2, SELENOP, DDX21, LSM5, POLR1D, ACAA1, NMT2, AKR1C1, AGTR1, RBM3, RNF144A, RGCC, GOLT1B, RNASE1, PABPC4, AKR1C3,
ACKR1, PPIF, POMZP3, CLU, SRC, RELN, SRPRB, NFATC3, TUBB2A, IDH2, NOVA1, FBXO11, ZNF423, ORC4, PCK1, POLR2D, TSPAN7, PELI1, TFR2, RIMS3, UGT2B28, PON3, ATP5MC3, S100A8, NME1,
SPAG16, SAMM50, IFRD2, WDR59, ICAM2, APOM, SLC25A15, CLCA4, NSMF, MAP3K8, ADGRL2, ABCG2, ALDH3A1, CPS1, MCFD2, HSPA4L, SPARCL1, FOLR2, NLGN4X, CDT1, IMP4, NSG1, CD38, FKBP4, PLAC8,
TGFBR3, ZNF467, NDUFS1, CA12, RTN1, FNDC3A, NOLC1, METTL8, ARHGEF10, AKR1C2, BOP1, SCAND1, FCGBP, NOTCH3, HOXD1, ODC1, PRPF4, NINJ1, RBBP8, SUPV3L1, PFAS, CCL19, HBB, THAP4, MYCL,
CCL8, THBD, BAALC, RARA, PARP2, DPH2, BTG3, FHL1, ECI2, PAX5, ACAA2, COMMD8, TIMM9, ADH1B, IL12RB2, OXA1L, CYC1, AIMP1, PRMT5, OGG1

Down-regulated or lower (249):
INPP4B, GPRC5A, EGR2, UXS1, ALCAM, COL5A2, IKBKE, NRN1, IGFBP6, IGFBP5, IL7R, NET1, NTM, ADO, TSPAN13, PDGFRA, FOLR1, ITGA6, PSAP, MLPH, RIPK4, IL1B, RUNX1, CEACAM6, TGFA,
MMP9, SEMA3C, ENO2, DUSP6, CSRP2, CAV2, PLAU, GPNMB, TENT5A, EPCAM, ITGBL1, LIF, LPXN, ARL6IP5, RPS6KA1, RAP2A, JCHAIN, ADD3, S100P, PAK1, PLCB4, NDRG1, INHBA, AGR2, GOLGA8A,
TBX2, CADM1, CA2, SERINC5, ATP9A, RTN2, CAMK2N1, LAMA3, BNIP3L, OLFM4, GEM, TRIM2, PLPP2, GALNT12, MMP7, CD9, ANXA5, MAGEA3, EGR1, MAFF, CAPG, SLC1A1, GNAS, JAG1, PADI2,
MAPK13, IER3, INPP5F, PLEKHA5, LAMB3, GPR37, PALLD, PHLDA2, ABCA5, LGALS3, HERPUD1, GSN, MMP12, ALDH1A3, LHFPL2, OSBPL8, MIA, CST1, VEGFA, FBP1, PLBD1, MMP1, SERPINE2, SDC4, IL2RG,
NREP, SLC12A2, EPHA2, BIK, TSPAN8, CAVIN3, TPM4, SCPEP1, ETV1, GULP1, CTSK, ABCC3, STK39, FXYD3, ADAM9, RASSF4, GREM1, DEPP1, JUNB, SC5D, DNM1L, ANXA3, PLEKHB1, HMG20B, FST,
PLAAT3, VCL, ECM1, CDK14, SPINT1, RNF128, DHRS7, IER2, ELF3, ACTN1, NRP1, P4HA1, WASHC4, PRSS23, DNAJB2, DPYSL2, TCN1, PKM, TFRC, LDLR, NUAK1, LCN2, RETREG1, COL9A3, BTG1,
CHST11, NELL2, DIAPH2, KRT23, TIMP3, TNS3, CLEC11A, MITF, SPATS2L, POSTN, AAMDC, QPCT, LEFTY1, TM6SF1, YTHDF1, MSMO1, AMIGO2, ENC1, COL10A1, DCSTAMP, PPM1H, KRT8, ERBB3, LAMC2, KCNN4,
KLF5, CEMIP2, NTS, PEA15, LOX, CHAC1, SQSTM1, FN1, PDIA3, SPINT2, SMYD3, EMP2, EGR3, SEL1L3, SULF1, ATXN1, RGS4, SPINK1, LOXL2, NUSAP1, SMCO4, GLRX, RAB6A, CRISP3, APOD,
GALNT7, CX3CR1, SFRP4, DYNLT3, TACSTD2, APOBEC3B, PMEPA1, ANXA11, KRT18, TUBA1A, IRS2, POLD4, SNAI2, CNIH3, KRT19, LTBP1, PTPRE, IGFBP3, PTHLH, MAP4K4, PHLDA1, CD59, CRYBG1, GRAMD2B, LGALS3BP,
PAPSS1, NT5E, LUM, ID3, ANO1, MAGEA6, LTBP2, CDH1, FABP7, CEACAM5, TRIB2, MS4A3, CDH11, MFSD12, GLIPR1, INSIG1, CEMIP, ADAM12, GALNT3, FAP, IDI1, SCD, CCK, NRCAM
